Gene set: BRD-K41185612_NCGC00187483-01_VCAP_24.0_h_10.0_um
Species: Homo sapiens
Database: Harmonizome dataset LINCS L1000 CMAP Signatures of Differentially Expressed Genes for Small Molecules
Set type: small molecule perturbation
Association: gene-small molecule associations by differential expression of gene following small molecule perturbation
Measurement: gene expression by L1000 assay

Increased expression (3):
- LAMP5 (lysosome associated membrane protein 5)
- IGFBP3 (insulin like growth factor binding protein 3)
- LDOC1 (LDOC1 regulator of NFKB signaling)

Decreased expression (18):
- BIRC3 (baculoviral IAP repeat containing 3)
- CCL19 (C-C motif chemokine ligand 19)
- CP (ceruloplasmin)
- CXCL9 (C-X-C motif chemokine ligand 9)
- F3 (coagulation factor III, tissue factor)
- HLA-DQA1 (major histocompatibility complex, class II, DQ alpha 1)
- IGF1R (insulin like growth factor 1 receptor)
- MMP10 (matrix metallopeptidase 10)
- MMP9 (matrix metallopeptidase 9)
- MSMB (microseminoprotein beta)
- PTGDS (prostaglandin D2 synthase)
- SERINC5 (serine incorporator 5)
- SERPINA1 (serpin family A member 1)
- SGK1 (serum/glucocorticoid regulated kinase 1)
- SNAI2 (snail family transcriptional repressor 2)
- TOP2A (DNA topoisomerase II alpha)
- USP22 (ubiquitin specific peptidase 22)
- YWHAE (tyrosine 3-monooxygenase/tryptophan 5-monooxygenase activation protein epsilon)
